# Genes Up-Regulated In HttQ74 Changed Genes After 1 D Of Induction In PC12 Cells GSE10581

Organism: Homo sapiens
Source: Enrichr library HDSigDB Human 2021
Set type: gene signatures collected for Huntington's disease research
Resource: https://www.hdinhd.org/

Genes (20):
- ACY3 (aminoacylase 3)
- C9 (complement C9)
- CALD1 (caldesmon 1)
- CCL7 (C-C motif chemokine ligand 7)
- HORMAD2 (HORMA domain containing 2)
- HOXA11 (homeobox A11)
- HOXB13 (homeobox B13)
- HOXB5 (homeobox B5)
- HOXC10 (homeobox C10)
- MFGE8 (milk fat globule EGF and factor V/VIII domain containing)
- MGST3 (microsomal glutathione S-transferase 3)
- MPV17 (mitochondrial inner membrane protein MPV17)
- NID2 (nidogen 2)
- NNMT (nicotinamide N-methyltransferase)
- PDE9A (phosphodiesterase 9A)
- RGS2 (regulator of G protein signaling 2)
- SLC9B1 (solute carrier family 9 member B1)
- TMEM121B (transmembrane protein 121B)
- TMEM74 (transmembrane protein 74)
- TPBG (trophoblast glycoprotein)

Study: GSE10581
